# Dexfenfluramine-29 mg/kg in Water-Rat-Heart-5d

Organism: Rattus norvegicus
Source: Enrichr library DrugMatrix
Set type: genes differentially expressed in rat or human cells and tissues after a compound
Resource: https://ntp.niehs.nih.gov/drugmatrix/

Up-regulated or higher (261):
Acsl1, Adamtsl4, Adgre5, Adora3, Adprhl1, Adra1b, Auh, Ahdc1, Ak3, Akr1a1, Alpk3, Aph1a, Araf, Asxl1, Atad1, Atp6v1f, Baat, Banf1, Bhlhe41, Bola3, Brd2, Bsg, C1h19orf81, C20h6orf136, C7h8orf82,
Capn15, Cavin1, Ccdc47, Ccnd2, Ccng1, Cd36, Cd63, Chst10, Cidea, Clic2, Clic5, Clns1a, Cnot8, Coa5, Copb2, Cops9, Coq10a, Cox17, Cox18, Cox6a2, Crat, Ctdsp1, Cycs, Cyp4b1, Dapk1,
Ddx1, Ddx6, Dek, Dennd4b, Dlc1, Dmac1, Dsp, Dusp11, Dusp2, Dynll2, Echs1, Ehd2, Ehd4, Eif3a, Ezh1, Faap24, Fbxw11, Fhl2, Fkbp1a, Fmc1, Fth1, Gadd45a, Gatad2b, Gda, Ghdc,
Gldc, Glod5, Golga4, Gpx3, Gstp1, Gypc, Hadhb, Hectd1, Hfe, Hip1, Hipk1, Hipk2, Hmga2, Hnrnpa1, Hprt1, Hrc, Hrg, Hspa5, Hspb7, Ibsp, Idh3g, Inhbe, Ints13, Ip6k1, Irf9,
Isca1, Isg20l1, Itga7, Ivd, Ivns1abp, Jade1, Kat2b, Kcna2, Kcnj8, Kdelr1, Kgd4, Klf9, Kmt2b, Lamp2, Lamtor2, Ldhb, Lhfpl6, Lias, Lman1, LOC100125365, Lzts2, Maf1, Mag, Man2c1, Map1a,
Map3k12, Marchf6, Mat2b, Mbd3, Mcee, Mdh1, Med1, Mgat3, Mmp2, Mrpl16, Mrps23, Mrps24, Mrps35, Mrps5, Msrb1, Myadml2, Mylk3, Napa, Ndufa10l1, Ndufaf8, Ndufb10, Nedd4, Nf1, Nfkb1, Ngdn,
Nlgn2, Nnt, Nop53, Nptxr, Nr0b2, Nr1d2, Nrbp2, Nudt4, Obscn, Oxa1l, Pabir1, Palm2akap2, Pcca, Pcmtd2, Pcsk6, Pdk1, Pdp1, Pdpk1, Pecr, Penk, Perp, Pgap6, Phldb1, Pip5k1c, Pitpnm1,
Pklr, Pln, Plpp3, Pmp22, Pnpla2, Popdc2, Ppp1cc, Ppp2r1b, Ppp4r3a, Psma1, Psmd13, Psmd3, Psmd6, Psme1, Ptp4a3, Pum2, Rab11b, Rad23b, Raly, RGD1561181, Rgs5, Rhoa, Rpl12, Rps15, Rrp7a,
RT1-Da, Rtl8a, Sars1, Scn4a, Sdhd, Selenop, Serf2, Serping1, Sert1, Shank3, Slain2, Slc25a20, Slc35f5, Slc38a2, Slc6a8, Slk, Sln, Slpi, Smad5, Smtn, Snapin, Snx33, Son, Sorbs1, Spink8,
Sptbn1, Srrm2, Srsf5, Suclg1, Swi5, Sypl1, Tacr1, Tfg, Timm21, Tle5, Tmem14c, Tmem38a, Tmod1, Tnni3, Tnnt2, Tnpo3, Tns1, Trak2, Trim63, Trim72, Tsc22d1, Tsc22d4, Tspan3, Ttc1, Ube2b,
Ugp2, Uqcrc2, Usp2, Vps29, Vps51, Wbp2, Ybx1, Ywhag, Zbtb7a, Zeb1, Zfp219

Down-regulated or lower (339):
Timm23, Tnfrsf12a, Atp5mc2, Sod1, Hnrnpk, Sh3bgr, Polr2f, Selenoh, Acadm, Rps11, Mrps7, Atf3, G0s2, Plbd2, Rnpep, Ndrg4, Tspan12, Lrpprc, Mfge8, Bag2, Slc25a4, Krcc1, Mrpl17, Tmem134, Zfp36,
Psmb4, Atp5po, Phlda1, Ttc19, Itm2c, Ccdc80, Eef1g, Ltap1, Rack1, Tyrobp, Lmod2, Lmcd1, Zc3h15-ps3, Csrp3, Dynll1, Btf3, Clpx, Col4a5, Acta1, Bckdhb, Hdip1, Cavin2, Mrps30, Cdk11bl1, Sparcl1,
Smim3, Klhl41, Hk1, Pdlim3, Ltbp4, Bmal1, Lrrc4b, Psma4, Mxd4, Actn2, Coq3, Pts, Cox7b, Park7, Cs, S100a16, Zfp36l1, Mrps25, Nptn, Mrpl27, Ciao2b, Mdh2, Pnp, Rps10, Tagln2,
Ndufb5, Agrn, Ndufs2, Atp1b1, Tmed7, Usp5, Prkar1a, Nexn, Rps6, Myadm, Myl3, Cdc50a, Ldb3, Alas2, Rpl35a, Atp5f1a, Mgp, Mybpc3, Tubb5, Cox5a, Tpm1, Dkk3, Nrep, RGD1565157, Cfap20,
Rab11a, Sparc, Cryab, Acat1, Abra, Armcx2, Ccdc141, Bpgm, Ctbp1, Ndufs7, Kcnk3, Rpl32, Eif4e, Slc16a1, Atp5f1d, Ifngr1, Nme2, Selenof, Actr10, Fabp4, Enpep, Tm9sf2, Cr1l, Col5a1, Alb,
Sugp2, Wdr1, Anxa1, Col4a1, Pnrc1, Hspb3, Emc10, Rrad, Tfam, Glul, Plcg1, Gask1b, Fhl1, Coq7, Mfap5, Pcolce, Ppif, Ccni, Timm10, Lsm5, Eln, Etfb, Rps3a, Zfp638, Nedd8,
Retsat, Pgam1, Pgk1, Gbe1, Immt, Pacc1, Hypk, Ndufb8, Selenow, Mlip, Plk2, Ddit4l, Ndufv2, Depp1, Slc4a1ap, Cdc42, Txn1, Ier2, Alkbh3, Mrpl28, Xirp1, Rgs2, Tmem65, Pacsin2, Ccn2,
Fat1, Btbd1, Dcn, Hand1, Esd, Cfl1, Prph, LOC685548, Hnrnpm, Ap2m1, Rbm18, Tmcc2, Psma2, Arhgef7, Psma6, Fads3, Psmd2, Klf4, Anapc5, Ldhal1, Timm8a1, Ppp1r3c, Rpp14, Igfbp5, Rbbp7,
Tgm2, Arf5, Pdlim4, Lrrfip2, Plec, Tpt1, Rpl6, Zfp330, Bri3, Txnip, Arf4, Gja1, Lypla2, Mmp14, Pfdn1, Zfand6, Rps20, Tpm4, Phb2, Ppp1cb, Ttn, Fos, Tmed10, Nap1l4, Tmem11,
Phospho1, Ankrd13c, Dusp7, Gpc1, Cpt1b, Ndufb11, Laptm4b, Rps17, Luc7l2, Acta2, Stmn1, Vdac2, Ldha, Cox8b, Trim35, Paqr6, Psmb3, Wsb2, Snw1, Dram2, Scn1b, Rpl23, Dync1i2, Wdr13, Sorbs2,
Snrpb, Snrpel1, Ednra, Cox14, Mrpl4, Atp5mf, LOC690109, Uba2, Churc1, Ran, Col6a1, Tmod3, Alas1, Vim, Cisd1, H1f0, Bzw2, Ptpa, Atp5pb, Cnn3, Cib1, Rps19, Adamts1, Vegfb, Tubb4b,
Tcp1, Arid2, Vegfa, Pcbp1, Uqcrh, Rnasek, Pdlim1, Atp5f1c, Timm13, Sub1, Rbis, Loxl1, Ndufb7, Hspb6, Tfrc, Tprg1l, Psenen, Ehd1, Rpl39, Dlat, Cd74, Akap17a, Calm3, Usp28, Rpl10,
Col5a3, Adsl, Apln, Rsl1d1, Snx3, Vdac3, Larp4b, Ckm, Aldh6a1, Qki, Ndufa5, Tpm2, Fam162a, Acads, Anp32e, Babam2, Itpa, Samm50, Ndufs6, Rpsa, Sdhb, Ubl3, Btg2, Thada, Sdcbp,
Dnpep, Ankrd10, Tppp3, Psma5, Pmpca, Enc1, Macrod1, Use1, Rpl29, Serpinh1, Rps8, Hspe1, Lgals1, Spop
